Helicobacter pylori_mouse_gastric epithelial progenitor (mGEP) cells_GDS3346_microbe:72
Mus musculus, Enrichr library Microbe Perturbations from GEO

Study: GDS3346
Set type: genes differentially expressed after infection
Resource: http://www.ncbi.nlm.nih.gov/geo/

Up-regulated or higher (166):
1110038B12Rik, Zfas1, 2410006H16Rik, Aldoa, Atf4, Atp5f1d, Atp6ap2, Atp6v0b, Atp6v0c, Atp6v1g1, AY036118, Basp1, Bcar1, Bhlhe40, Bnip3, Btg1, C1qbp, Ccl2, Ccl20, Ccn1, Ccn2, Ccnl1, Cdkn1a, Cdt1, Cebpb,
Cfl1, Crct1, Csf1, Cstb, Ctdp1, Cxcl1, Cyp1b1, Ddx39a, Egr1, Eif1, Eif4g1, Eif5a, Eno1b, Ero1a, F3, Fam162a, Fen1, Gadd45b, Gar1, Rps18-ps6, Gm10268, Gm12481, Gm13363, Gm16374, Gm16409,
Ubb-ps, Gm19579, Gm3150, Gm6756, Gm9790, Gng5, Gnl3, Grn, H2-Q6, H2-Q7, Hax1, Hmga1b, Hmox1, Hnrnpc, Icam1, Ier3, Ifrd1, Isg20, Jun, Junb, Kdm3a, Lamp1, Laptm4b, Ldha, Lgals3,
LOC100045848, LOC100503055, LOC100503721, LOC630855, Maff, Mafk, Malat1, Mcm5, Mif, Mt1, Mt2, Mybbp1a, Myc, Myl12a, Ndrg1, Nek3, Nfkbia, Pgam1, Pgk1, Phlda1, Gpi1, Pim1, Pim3, Pkm, Plk2,
Pnrc1, Pom121, Ppp1r15a, Ptges3, Ptgs2, Ptx3, Rassf1, Rnd1, Rnps1, Rpl13, Rpl13a, Rpl14, Rpl18a, Rpl23, Rpl26, Rpl28, Rpl31-ps17, Rpl34, Rpl35, Rpl35a, Rpl36, Rpl38, Rpl39, Rpl41, Rpl9,
Rps14, Rps16-ps2, Rps18, Rps23, Rps27a, Rps27rt, Rps28, Rpsa, Rragc, Saa3, Sap30, Sars1, Scpep1, Sdc4, Selenow, Serpine1, Slc2a1, Slc3a2, Snhg1, Snhg12, Snhg6, Snhg8, Snrpe, Sod2, Sqstm1,
Syce2, Tceal9, Tdg, Tiparp, Tma7, Tnfaip3, Tnk2, Tom1, Tpi1, Tpt1, Trib3, Trip6, Uba52, Ubc, Usp39, Xist

Down-regulated or lower (434):
Polr2l, Eif3f, Sema3c, Lgals3bp, Mtch1, Fbln5, H2az1, Mrfap1, Eif3g, H3f3a, Psmb4, Cd34, Akr1a1, Snrpd2, H2-L, H2-K1, Prdx2, Gltp, Eef2, Tmem176b, Timp2, Coxfa4, Hspg2, GM19420, Calu,
Tgtp1, Tecr, Rpl6, Rpl8, Banf1, Ptms, Ube2c, Acot7, Calr, Krt14, Tuba1b, Zyx, Nme2, Srsf9, Cdc20, Dap, Tk1, Cdc42, Bgn, Lmna, Morf4l2, Cavin2, S100a4, Rps5, Serpinb6a,
Serpinh1, Ndufa8, Rpl7a, Rps27l, Lxn, Hspb1, Asf1b, Sptan1, Selenom, Ifi27l2a, Nedd4, Tpm1, Rps2, Rpl11, LOC100044627, Hmgn2-ps1, Atp5f1b, Ap2m1, Arpc2, Fn1, Adamts5, Gars1, Maged1, Rgs10, Rpl19,
Timm23, Serpinb6b, Ndufa1, Fscn1, Capn2, Tinagl1, Myh9, Eif4a1, Atf5, Loxl1, Myo1c, Rpl27a, Cct2, Igfbp6, Mmp2, Ephx1, Ccna2, H3f3b, Ccng1, Ap3s1, Chchd2, Amotl2, Hmgn1, Glud1, Rpl5,
Jup, Akap12, Cnn3, Tpm3, Isg15, Srsf5, Cox4i1, Anapc5, LHFP, Rnase4, Fbln2, Csrp1, Sap18b, Kctd10, Cbfb, Actn1, Eif3d, Gpm6a, Cope, Dstn, Cd9, Sfr1, Krt7, Mgll, Psma7,
Rpl17-ps10, Sec61g, Cd248, Rras2, Fth1, Upk3b, Cst3, Txndc5, Cox6a1, Krt19, Gm6402, Mlf2, Oaz1, Upk1b, Tpm4, Tm4sf1, Septin2, Cyb5r3, Card19, Nxn, Rbm3, Trf, Col5a2, Rps8, Arpc1b,
Nsfl1c, Ppib, Atp5mf, Pmp22, Col3a1, Vim, Etfb, Pacsin2, B4galt1, 1200016E24RIK, Psme1, Rack1, Pcolce, Krt18, Col4a1, Naca, Rps7, Flot2, Tmsb4x, Gask1b, Spcs3, Capns1, Sec31a, Ddb1, Eef1b2,
Ftl1, Ccdc80, Rps4x, Mgp, Ywhah, Lrrc59, Rps17, S100a11, Kars1, Rps21, Fus, Pcna, Tuba1a, 2310022B05Rik, Erh, Emp3, Csnk2b, Cyba, Rps12, Sparc, Bst2, Acta2, Ezr, Tubb5, Ptgis,
Rpl14-ps1, Pdpn, Ywhaq, Gnai2, Rpl4, Cs, Hint1, Prmt1, Eef1g, Cdk1, Ranbp1, Ftl2-ps, Mknk2, Scd2, Cav1, Saraf, Lgals9, Arpc3, Tmbim6, Psmd8, Atp5f1a, Tmem98, Ckap4, Nherf1, Clic1,
Fstl1, Id1, Cd81, Rpl18, Msn, H1f0, Id3, Timp3, Kpna2, Nkain4, Selenop, Tcp1, Col4a2, Ywhaz, Calm2, Crip1, Vdac3, Cdc42ep3, Col6a1, Gm13430, Rpl23a, P4hb, Myh10, Pfn1, Tagln,
Set, LOC100048552, Zfpm1, Gnb1, P3h4, Msln, Rps3a1, Rpl17, Gpx1, Atp5po, Psmb5, Atp5me, Myrf, Aldh1a1, Golm1, Gabarap, Psmb7, Eef1a1, Col1a2, Fkbp10, Ndufb4, Rplp1, App, Ptp4a2, Rpl10,
Hspa8, Itm2b, Xpnpep1, Prnp, Rnh1, Anxa8, Cdo1, Gm12191, Pnp, Fhl1, Ywhae, Cyb5a, Sh3glb2, Cox5a, Rps25, Psmb2, Rplp0, Plp2, Phldb2, Tbrg1, Arpc5, Vdac2, Naxe, Wdr1, Crip2,
Tbcb, Ecm1, Rac1, Psmc3, Actr2, Myl9, Adam9, Calm1, Rpl37a, Add1, Rpl21, Flna, Klf2, Gas1, Smdt1, Glis2, Naa38, Ctsd, Shisa5, Gm10269, Gnb2, S100a6, Ifitm2, Mdh2, Mxra8,
Col1a1, Tmem151a, B2m, Cnn2, Sumo2, Rps19, Niban2, Ctnna1, Ppp1ca, Crtap, Arhgdib, Tmed2, Gstp1, Kdelr2, Slc25a4, Oat, Pdia3, Cox6c, Oaz1-ps, Birc5, Myl12b, Scarb2, Rhob, Anxa1, Psap,
Cnih1, Rpl36al, Ctnnb1, Hnrnpa0, Tns3, Cct5, Tubb6, Actb, Arhgdia, Sod3, H2ac23, Mid1ip1, Gm10709, Hnrnpf, Atp5pf, Ifitm3, Atp5mc3, Ckap2, Gapdh, Ly6a, Map7d1, GM19558, Hsp90ab1, Ugt1a10, Rpl36a,
Myadm, Cd151, Slc25a5, Sh3bgrl3, Rpl7, Ap1m1, Olfml2b, Psma2, Lox, Ddah2, Txn1, Lgals1, Gm6788, Ppia, Ccnd1, Ilk, Dynll1, Sdhb, Vcp, Unc5b, Krt8, Tle5, Atp5pd, Cd99, Bicc1,
H2bc13, Vcl, Rps26, Stmn1, Manf, Cd200, Gm12508, Rpl32, Anxa3, Ctdnep1, Psma4, Lbh, Dynlrb1, Sar1a, Tgfb1i1, Actn4, Nptn, Cpe, Rbms1, Hacd4, Myl6, Carhsp1, Uqcrc1, Actg1, Laptm4a,
Anxa5, Anxa2, Psmc5, Ass1, Rps15, Mcam, H3f5, Rpn2, Ifi27
